LJP008 HA1E 24H-mocetinostat-10
Homo sapiens, Enrichr library LINCS L1000 Chem Pert

Set type: genes differentially expressed after treatment with a drug or compound
Resource: https://clue.io/

Up-regulated or higher (206):
AAMDC ABLIM1 ACKR3 ACOT7 ADARB1 ADCY9 ADGRG2 ADH1B ADIRF AGTPBP1 AKAP12 AKR1B10 AKR1C1 AKR1C3 ALDH3A2 ALOX5AP APLP2 APOC1 AQP3 AREG ARHGEF3 ARL4C ASMTL ATF3 BAMBI
BTG1 C1orf115 CA2 CACNA2D2 CAV2 CBR1 CCNG2 CD36 CD52 CD55 CDH1 CDKN1A CDKN1C CEBPA CEBPD CES1 CFD CGA CHGB CHMP1B CHST15 CITED2 CKB CPD CRABP1
CREM CRP CTSL CXADR CXCL2 CYFIP2 CYP4B1 DAPK1 DNAJC12 DUSP6 DYNLT3 EDNRB EEF1A2 EFHD1 ENPP1 EPHX1 EZR F12 FABP4 FABP5 FBP1 FGF9 FGFR2 FOLR1 FYN
GAL GAS1 GDF15 GDPD5 GLRX GNB5 GPC4 GSR H1-2 H2AC6 H2BC12 H2BC5 HAL HBB HEBP1 HERC5 HERPUD1 HOOK2 HPCAL1 HPGD HSD17B6 HSPA1A HSPB8 HTATIP2 IER5
IFI44L IFI6 IFIT1 IGFBP1 IMPA2 INPP5F INTS8 ISG15 JARID2 KIF2C KIF5C KLF4 KLHL24 LBH LGMN LIMCH1 LIPA LMO2 LTA4H LY6E MAOA MAPRE2 MKNK2 MTSS1 MTUS1
MX1 NCALD NCOA3 NEBL NELL2 NFIL3 NPC1 NQO2 NR4A1 NR4A2 OLFM1 OLFML2A OPN3 OSBPL8 PAPSS1 PDCD4 PEG10 PLAAT3 PLAC8 PLEKHF2 PLIN2 PMAIP1 PRG2 PRKAR2B PRKCZ
PSPH PTGDS RAB11FIP1 RAB26 RAB31 RAC2 RAP1GAP RARRES2 RASL11B REL RGS10 RGS2 RHOB RIMS3 RPS6KA1 RTN2 SCARB2 SCGB1D2 SCGB2A1 SCGB2A2 SCNN1A SCPEP1 SEL1L3 SERPINB9 SHC1
SHTN1 SIK1 SLC1A1 SLC30A1 SLK SOX4 SPP1 SPTSSA SRD5A1 STN1 STOM STXBP1 SYT1 TCEA2 TCF7L2 TFRC THBD TIAM1 TIMP3 TIPARP TNNT1 TOB1 TPD52 TPST2 TSPAN13
TSPAN7 TUBB2A TUBB2B TXNRD1 WFS1 ZNF331

Down-regulated or lower (127):
ACAA1, ACAT2, ADI1, AK4, ALDH3A1, AOC1, APEX1, ARHGAP1, AUTS2, BHLHE41, BNIP3, CALB1, CBFB, CBR3, CCDC86, CCL2, CCL8, CCNA2, CCND2, CD99, CDCA3, CDK2AP1, CDKN1B, CFLAR, CNPY2,
COL15A1, COL1A2, COL5A2, COMT, CRELD2, CRYAB, CXCL10, CXCL14, CXCL9, DICER1, DPYSL3, DYNC1LI2, EFS, EGF, EMG1, ERGIC3, F3, FGFBP1, FIS1, FKBP10, FKBP11, FLOT1, FOSL1, GBE1, GBP1,
HDDC2, HDGF, HDGFL3, HLA-DQA1, HLA-DQB1, HOXB2, HOXB6, HOXB7, ID4, IFRD2, IGF1R, IGFBP5, KCNE4, KEAP1, KIF20A, KLK10, KLK11, KRT13, KRT14, KRT5, LCN2, LOX, LRIG1, LTF, MARCKS,
MDK, MLLT11, MMP3, MOK, MTMR2, NBN, NFKBIA, NIBAN1, NPEPL1, NRN1, NSMAF, NUCKS1, PAX8, PEA15, PI3, PLBD1, PLCB1, PLK1, PLOD2, PLTP, PRR16, PSRC1, PTX3, QPRT, RGS5,
S100A2, S100A7, SFRP1, SLC16A3, SORBS3, SPAG7, SPRR2B, SPRY2, SREK1, SUCLA2, SYNCRIP, TAX1BP3, TCEAL4, TFF3, TGFB1I1, TIMM9, TMPRSS4, TNFAIP2, TNPO1, UFC1, WNT5B, XBP1, YWHAE, ZBED1, ZBTB38,
ZEB1, ZNF91
